Organism: Homo sapiens
Source: Harmonizome dataset NIBR DRUG-seq U2OS MoA Box Gene Expression Profiles
Set type: drug perturbation
Association: gene-drug perturbation associations by differential expression of gene following drug perturbation
Measurement: gene expression by RNA-seq

Increased expression (70):
- TMSB10 (thymosin beta 10)
- FAU (FAU ubiquitin like and ribosomal protein S30 fusion)
- CRYAB (crystallin alpha B)
- UBA52 (ubiquitin A-52 residue ribosomal protein fusion product 1)
- POLR2L (RNA polymerase II, I and III subunit L)
- UQCR10 (ubiquinol-cytochrome c reductase, complex III subunit X)
- UQCRQ (ubiquinol-cytochrome c reductase complex III subunit VII)
- RPL37 (ribosomal protein L37)
- RPS27 (ribosomal protein S27)
- COX5B (cytochrome c oxidase subunit 5B)
- RPLP2 (ribosomal protein lateral stalk subunit P2)
- RPLP1 (ribosomal protein lateral stalk subunit P1)
- RPS9 (ribosomal protein S9)
- SELENOW (selenoprotein W)
- ATP5MF (ATP synthase membrane subunit f)
- RPS19 (ribosomal protein S19)
- PFDN5 (prefoldin subunit 5)
- RPL31 (ribosomal protein L31)
- ROMO1 (reactive oxygen species modulator 1)
- DISP3 (dispatched RND transporter family member 3)
- RPS17 (ribosomal protein S17)
- NDUFA11 (NADH:ubiquinone oxidoreductase subunit A11)
- RPL13A (ribosomal protein L13a)
- ATP5F1E (ATP synthase F1 subunit epsilon)
- LAMTOR4 (late endosomal/lysosomal adaptor, MAPK and MTOR activator 4)
- S100A10 (S100 calcium binding protein A10)
- RNF181 (ring finger protein 181)
- C19orf33 (chromosome 19 open reading frame 33)
- COX6A1 (cytochrome c oxidase subunit 6A1)
- RPL28 (ribosomal protein L28)
- S100A2 (S100 calcium binding protein A2)
- LGALS1 (galectin 1)
- MRPL52 (mitochondrial ribosomal protein L52)
- RPL19 (ribosomal protein L19)
- ANXA2 (annexin A2)
- COX7A2 (cytochrome c oxidase subunit 7A2)
- COX6B1 (cytochrome c oxidase subunit 6B1)
- PSMB1 (proteasome 20S subunit beta 1)
- C5orf46 (chromosome 5 open reading frame 46)
- OST4 (oligosaccharyltransferase complex subunit 4, non-catalytic)
- UQCR11 (ubiquinol-cytochrome c reductase, complex III subunit XI)
- RPS15 (ribosomal protein S15)
- PSMB6 (proteasome 20S subunit beta 6)
- TMEM258 (transmembrane protein 258)
- IFITM3 (interferon induced transmembrane protein 3)
- TALDO1 (transaldolase 1)
- PAGE2B (PAGE family member 2B)
- CENPX (centromere protein X)
- ELOB (elongin B)
- RPS11 (ribosomal protein S11)
- MYL12B (myosin light chain 12B)
- RPS3 (ribosomal protein S3)
- SERF2 (small EDRK-rich factor 2)
- LAGE3 (L antigen family member 3)
- RPS26 (ribosomal protein S26)
- NDUFB1 (NADH:ubiquinone oxidoreductase subunit B1)
- SNRPD2 (small nuclear ribonucleoprotein D2 polypeptide)
- UBC (ubiquitin C)
- RPL18A (ribosomal protein L18a)
- NDUFB11 (NADH:ubiquinone oxidoreductase subunit B11)
- RPL35A (ribosomal protein L35a)
- NDUFA13 (NADH:ubiquinone oxidoreductase subunit A13)
- RPL34 (ribosomal protein L34)
- UBB (ubiquitin B)
- RPS5 (ribosomal protein S5)
- NDUFB4 (NADH:ubiquinone oxidoreductase subunit B4)
- ZNF90 (zinc finger protein 90)
- RPS23 (ribosomal protein S23)
- MVP (major vault protein)
- RPS29 (ribosomal protein S29)

Decreased expression (27):
RPL11, LRRC37B, NFKBIA, RXYLT1, RBPJ, SAV1, PUM1, HNRNPF, RPS14, ALDH9A1, GOLGA4, UBAP2, TARDBP, KPNB1, PKM, EFTUD2, RBMS1, KRT34, TOR1B, ACTN1, VPS72, HMBOX1, TLN1, LRRFIP1, MAP3K20,
DNMT1, FHL2

Gene list: AC-37-OZ52_0.01uM
Dose=0.01uM, 8-(2-Chloro-6-fluoro-3,5-dimethoxyphenyl)-N-(5-((4-ethylpiperazin-1-yl)methyl)pyridin-2-yl)quinoxaline-5-carboxamide, FGFR3 gene inhibitor targeting FGFR3 (Novartis, 44513533)
Link: https://pubchem.ncbi.nlm.nih.gov/compound/44513533
